# CPC018 A549 6H-gitoxigenin-10.0

Organism: Homo sapiens
Source: Enrichr library LINCS L1000 Chem Pert
Set type: genes differentially expressed after treatment with a drug or compound
Resource: https://clue.io/

Up-regulated or higher (72):
BAZ2A, ATXN2L, CEP57, NPC1, ELK4, PGM1, ARHGAP19, LDB3, CTRB2, BTF3P11, CD163, ITGA2B, TALDO1, AAGAB, PPIL2, FAM234B, GM2A, CEP170, C1orf35, ALG12, NPR1, PIN1P1, BCL2A1, CAPN10, AP1S1,
IGF1R, ITPR1, CERS4, NOS3, ZNF83, APOC4, DDX18, PIGF, CLCNKB, CFLAR, ZNF821, HTR5A, PHKB, ASIC2, GTF3C2, COCH, KCTD14, IER3IP1, CLN8, BTN2A1, ATXN1, SRCAP, FOSL1, TANC2, AURKA,
ATXN10, KCNJ1, XBP1, EMC7, CHODL, DHRS12, HIGD1B, OCM2, CENPS, GRWD1, ARHGAP22, IL16, SLC5A6, TMEM230, PPP2R5D, ATP2B1, SLC25A46, BRCA2, LPCAT3, ARIH1, GPATCH1, AQP1

Down-regulated or lower (56):
- PTK2B (protein tyrosine kinase 2 beta)
- ZNF84 (zinc finger protein 84)
- SIKE1 (suppressor of IKBKE 1)
- RFC2 (replication factor C subunit 2)
- ACO2 (aconitase 2)
- DOCK6 (dedicator of cytokinesis 6)
- ZNRF4 (zinc and ring finger 4)
- ATXN2L (ataxin 2 like)
- SRPK3 (SRSF protein kinase 3)
- EPS8L2 (EPS8 signaling adaptor L2)
- PLXNA1 (plexin A1)
- DNAJC4 (DnaJ heat shock protein family (Hsp40) member C4)
- ACOX1 (acyl-CoA oxidase 1)
- TADA3 (transcriptional adaptor 3)
- HSPH1 (heat shock protein family H (Hsp110) member 1)
- PLS3 (plastin 3)
- PLP1 (proteolipid protein 1)
- TRMT5 (tRNA methyltransferase 5)
- SLC30A10 (solute carrier family 30 member 10)
- POLR1HASP (POLR1H antisense, pseudogene)
- ZSCAN16 (zinc finger and SCAN domain containing 16)
- ZRSR2 (zinc finger CCCH-type, RNA binding motif and serine/arginine rich 2)
- ZNF93 (zinc finger protein 93)
- RNASEH2A (ribonuclease H2 subunit A)
- DPY19L2P2 (DPY19L2 pseudogene 2)
- ICAM3 (intercellular adhesion molecule 3)
- SLC29A1 (solute carrier family 29 member 1 (Augustine blood group))
- NMT1 (N-myristoyltransferase 1)
- ZSCAN12 (zinc finger and SCAN domain containing 12)
- ACSL5 (acyl-CoA synthetase long chain family member 5)
- POLR3F (RNA polymerase III subunit F)
- AVIL (advillin)
- ADI1 (acireductone dioxygenase 1)
- ZYX (zyxin)
- CXCL2 (C-X-C motif chemokine ligand 2)
- DNPH1 (2'-deoxynucleoside 5'-phosphate N-hydrolase 1)
- RFX1 (regulatory factor X1)
- ZP2 (zona pellucida glycoprotein 2)
- AMZ2 (archaelysin family metallopeptidase 2)
- ZNHIT1 (zinc finger HIT-type containing 1)
- SLC22A1 (solute carrier family 22 member 1)
- MELK (maternal embryonic leucine zipper kinase)
- KXD1 (KxDL motif containing 1)
- ZZEF1 (zinc finger ZZ-type and EF-hand domain containing 1)
- LYRM1 (LYR motif containing 1)
- ZPBP (zona pellucida binding protein)
- RFPL2 (ret finger protein like 2)
- EML3 (EMAP like 3)
- SLC19A4P (solute carrier family 19 member 4, pseudogene)
- SSTR3 (somatostatin receptor 3)
- KNOP1 (lysine rich nucleolar protein 1)
- RPL18 (ribosomal protein L18)
- PODXL (podocalyxin like)
- C3 (complement C3)
- ZNF839 (zinc finger protein 839)
- CCND3 (cyclin D3)
